Organism: Homo sapiens
Source: Harmonizome dataset NIBR DRUG-seq U2OS MoA Box Gene Expression Profiles
Set type: drug perturbation
Association: gene-drug perturbation associations by differential expression of gene following drug perturbation
Measurement: gene expression by RNA-seq

Increased expression (66):
UBC, CDC20, TGFB1I1, RPS16, GNG5, SNU13, RPS15, LMNA, PLEC, MYL2, RRP9, TMEM258, FAU, GSTP1, ROMO1, PSMB3, TNNT1, THOC6, NDUFA11, RPL31, RPL37A, CSNK2B, RPS7, S100A6, SCO2,
HSPB1, CST3, JUND, KRT17, DDIT4, TPM2, TAGLN, MICALL1, EIF5AL1, POLR2L, PTOV1, PPDPF, TIMM44, ATOX1, MFGE8, NDUFB10, APEX1, KRT18, JOSD1, PES1, TIMP1, ZNRD2, SNRPD2, RPS5, MLF2,
CRABP2, LDLRAP1, PCSK7, EIF3G, RPL28, RPN1, SHISA5, CMTM3, CD59, RBM38, C19orf33, RPL27A, RPS18, LGALS1, A2M, STOML2

Decreased expression (64):
- RPL9 (ribosomal protein L9)
- EIF1 (eukaryotic translation initiation factor 1)
- JPT1 (Jupiter microtubule associated homolog 1)
- DHRS2 (dehydrogenase/reductase 2)
- COX7A2 (cytochrome c oxidase subunit 7A2)
- HNRNPD (heterogeneous nuclear ribonucleoprotein D)
- LAMTOR5 (late endosomal/lysosomal adaptor, MAPK and MTOR activator 5)
- RPL34 (ribosomal protein L34)
- RPS4X (ribosomal protein S4 X-linked)
- SIVA1 (SIVA1 apoptosis inducing factor)
- RPS23 (ribosomal protein S23)
- EIF4G2 (eukaryotic translation initiation factor 4 gamma 2)
- RPS8 (ribosomal protein S8)
- UNG (uracil DNA glycosylase)
- RPL10A (ribosomal protein L10a)
- SERF2 (small EDRK-rich factor 2)
- RPL23A (ribosomal protein L23a)
- PPM1G (protein phosphatase, Mg2+/Mn2+ dependent 1G)
- DNASE1L1 (deoxyribonuclease 1 like 1)
- RBMXL1 (RBMX like 1)
- SPPL2A (signal peptide peptidase like 2A)
- ERH (ERH mRNA splicing and mitosis factor)
- SF1 (splicing factor 1)
- ISCA1 (iron-sulfur cluster assembly 1)
- HSPD1 (heat shock protein family D (Hsp60) member 1)
- SFTPA2 (surfactant protein A2)
- ELMO2 (engulfment and cell motility 2)
- RSL24D1 (ribosomal L24 domain containing 1)
- NME1-NME2 (NME1-NME2 readthrough)
- POTEF (POTE ankyrin domain family member F)
- YWHAE (tyrosine 3-monooxygenase/tryptophan 5-monooxygenase activation protein epsilon)
- STMN1 (stathmin 1)
- FTH1 (ferritin heavy chain 1)
- CFL2 (cofilin 2)
- IFT52 (intraflagellar transport 52)
- SARAF (store-operated calcium entry associated regulatory factor)
- GGA3 (golgi associated, gamma adaptin ear containing, ARF binding protein 3)
- ARPC1A (actin related protein 2/3 complex subunit 1A)
- EIF3K (eukaryotic translation initiation factor 3 subunit K)
- RPLP1 (ribosomal protein lateral stalk subunit P1)
- CRELD2 (CRELD disulfide isomerase 2)
- REEP5 (receptor accessory protein 5)
- ATP6V1A (ATPase H+ transporting V1 subunit A)
- RPS17 (ribosomal protein S17)
- ADI1 (acireductone dioxygenase 1)
- HNRNPAB (heterogeneous nuclear ribonucleoprotein A/B)
- TOMM7 (translocase of outer mitochondrial membrane 7)
- DHX9 (DExH-box helicase 9)
- PTMA (prothymosin alpha)
- NLRP2B (NLR family pyrin domain containing 2B)
- TMEM106C (transmembrane protein 106C)
- ALG2 (ALG2 alpha-1,3/1,6-mannosyltransferase)
- XPC (XPC complex subunit, DNA damage recognition and repair factor)
- TIAL1 (TIA1 cytotoxic granule associated RNA binding protein like 1)
- SSRP1 (structure specific recognition protein 1)
- TRMT5 (tRNA methyltransferase 5)
- RPS27A (ribosomal protein S27a)
- TSR3 (TSR3 ribosome maturation factor)
- RNF11 (ring finger protein 11)
- CCN2 (cellular communication network factor 2)
- NDUFB2 (NADH:ubiquinone oxidoreductase subunit B2)
- KLHL18 (kelch like family member 18)
- UBE2E3 (ubiquitin conjugating enzyme E2 E3)
- YBX1 (Y-box binding protein 1)

Gene list: DA-59-ZD74_10uM
Dose=10uM, Bosentan, Endothelin ETB Receptor Antagonists;Endothelin ETA Receptor Antagonists targeting EDNRA, EDNRB (Novartis, 104865)
Link: https://pubchem.ncbi.nlm.nih.gov/compound/104865
